# GSE135514 8 V 6 DASATINIB HUMAN

Organism: Homo sapiens
Source: Enrichr library RummaGEO DrugPerturbations 2025
Set type: genes differentially expressed after treatment with a drug or compound
Resource: https://rummageo.com/

Up-regulated or higher (610):
AARS1, ABCA12, ABHD4, ACAD11, ACSL1, ACSS1, ACY3, ADI1, AHI1, AHNAK2, AHR, AKAP9, AKR1B10, AKTIP, ALDH18A1, ALDH1L2, ALDH3A1, ALDH3A2, ALG2, ALKBH8, ALMS1, ALPP, APOL2, AQP3, ARCN1,
ARF4, ARFGEF2, ARFIP2, ARHGDIG, ARHGEF7, ARIH2, ARL2BP, ASH1L, ATF6, ATG13, ATG14, ATG2B, ATM, AVPI1, BAIAP2L2, BAIAP3, BET1, BIVM, BLTP3A, BLZF1, BNIP1, BOD1, BOD1L1, BORA, BPNT2,
BRD8, BSDC1, C10orf88, C11orf24, C5AR1, C5orf63, CACNA2D2, CALU, CAMLG, CAPN7, CARD8, CASP9, CATSPERG, CBFA2T2, CCDC144A, CCDC149, CCDC200, CCDC30, CCDC9, CCNL1, CCNP, CDC42BPA, CDR2, CEBPG, CEP104,
CEP350, CEP95, CERT1, CFAP44, CFAP73, CHCHD7, CHGA, CHMP1B, CIMIP6, CLCN6, CLIP3, CNGB1, COG1, COG3, COG6, COG8, COL20A1, COLEC11, COMMD9, COPA, COPB1, COPB2, COPG1, COX19, CPEB2,
CREB3L4, CRIPT, CRYBG3, CYB5D1, CYP1A1, CYP1B1, CYP27B1, CYP4V2, DBT, DCAF10, DCAF16, DCAF8, DCLK2, DCTN4, DDIT3, DDIT4L, DDR2, DDX17, DDX42, DERL1, DHDDS, DIRAS2, DIS3, DMGDH, DMRT1,
DMXL1, DNAJB2, DNAJB4, DNAJC10, DNAJC25, DNHD1, DPY19L3, DQX1, DRC8, DUSP9, DXO, DYRK3, DYRK4, EDC3, EDEM3, EEF2K, EFCAB8, EGFL7, EIF2AK3, ELK4, EMD, EML6, ENTPD7, ENTREP1, EPB41L4A,
EPM2AIP1, EPRS1, ERCC5, ERLEC1, ERLN, ERV3-1, ETS2, EXD2, EXOC8, EXPH5, EXT1, FAHD1, FAM13B, FAM177A1, FAM184B, FAM228B, FAM8A1, FBXL2, FBXW8, FDPS, FLVCR1, FMN1, FMO5, FNDC3A, FNIP1,
FOXO3, FSCN1, FSIP1, FTL, FYRD1, GADD45G, GALNT12, GAR1, GARIN1A, GARS1, GATAD1, GCC1, GFPT1, GGCX, GK5, GOLGA1, GOLGA2, GOLGA3, GOLGB1, GOLT1B, GON7, GORAB, GOSR1, GOSR2, GPAT3,
GPATCH2L, GPNMB, GPR107, GPR158, GPRASP1, GPX8, GRAMD1B, GSTM2, GTF2IRD2B, GZF1, HEATR5A, HEATR5B, HERPUD1, HM13, HMGCR, HMGCS1, HSD17B7, HSPA5, HTRA3, HYOU1, IARS1, IDH1, IDI1, IKBIP, IL1RN,
INA, INKA2, INO80, INTS10, IRAK3, ISCU, ISL2, JAK1, JAK3, JUND, KCNIP3, KCNK1, KCNK6, KCTD7, KDELR2, KDELR3, KHDC4, KLHDC7B, KLHL2, KRABD4, KRIT1, KRT81, LAMTOR3, LANCL2, LARP6,
LIPG, LMAN1L, LMBR1, LMCD1, LOC102724428, LOX, LPIN1, LRIG2, LY9, LYST, MAGEH1, MAP1LC3B, MAP2K6, MAP3K2, MAPK4, MAPK8IP2, MARCHF8, MARVELD1, MCOLN3, MDM4, MED10, MED23, MED28, MED8, MFSD2A,
MIGA1, MINAR1, MINDY2, MLEC, MLH1, MMAB, MMP1, MOCOS, MON2, MPC1, MRO, MRPL37, MSTO1, MTERF4, MTO1, MTRFR, MTURN, MTX3, MVD, MVK, MYLK, MYNN, MYO5A, MYO7A, MYSM1,
NADK2, NAP1L5, NAT10, NBAS, NBPF11, NBPF12, NCR3LG1, NDEL1, NECAP1, NEK1, NFX1, NHLRC1, NHLRC3, NIBAN1, NKTR, NKX6-1, NOL6, NPAS2, NPHP3, NPIPB15, NPRL2, NR4A2, NR4A3, NSUN4, NUS1,
NVL, NXF1, NXPE3, OFD1, OGA, OGT, OSBP, OSBPL2, OVGP1, P2RX7, PARP4, PARP6, PCBD2, PCDHB16, PCLO, PCNX2, PCNX4, PCYT1A, PCYT2, PDE1A, PDE4D, PDE4DIP, PDE7B, PDIA2, PDP2,
PDPK1, PDXDC1, PES1, PGM3, PGPEP1, PI4K2A, PIKFYVE, PILRA, PIP5K1B, PJA2, PLA2G4C, PLA2G6, PLAG1, PLPP5, PMM2, PMS2, PNPLA7, PNPLA8, POLR3D, PPARA, PPIL2, PPIL3, PPIP5K2, PPM1K, PPP1R3E,
PPWD1, PREPL, PRKAR2A, PRSS23, PRSS56, PSMC4, PSORS1C1, PTGES2, PTP4A1, PTPN22, PTPRM, PXDC1, QPCTL, RAB30, RAB33B, RAB3GAP2, RABGEF1, RANBP2, RARB, RASA3, RASD1, RBKS, RBM39, RBM4B, RBSN,
REPS1, RHOBTB2, RHOQ, RHOU, RHOV, RINT1, RIOX2, RIPK1, RIPOR3, RLIM, RNF185, RNF216, RNMT, RPAP2, RPS6KC1, RRAGC, RRBP1, RSRP1, RTCA, RUFY1, SAMD12, SAR1B, SARM1, SCFD1, SCFD2,
SCGB1D1, SCML1, SCN3B, SEC13, SEC16A, SEC22B, SEC23A, SEC23B, SEC23IP, SEC24A, SEC24D, SEC31A, SEC61A1, SEC61G, SEL1L, SERP1, SETX, SFXN3, SH3BP5, SHOX2, SIAH2, SIKE1, SIRT2, SKIC3, SLC16A14,
SLC17A5, SLC22A15, SLC25A51, SLC29A2, SLC2A11, SLC30A4, SLC30A5, SLC30A7, SLC35E1, SLC38A8, SLC39A7, SLC47A1, SLC7A11, SLC7A5, SLFN5, SMCR8, SMIM14, SMOC1, SMOX, SMYD5, SNCA, SND1, SNED1, SNTB1, SNX13,
SNX19, SOAT1, SOAT2, SP100, SP140L, SPAG9, SPATS2L, SPEF2, SPIN3, SPNS1, SPTY2D1, SQSTM1, SRGAP2, SRP54, SRPRA, SRSF5, STARD4, STAT2, STX5, SUCO, SUSD5, SYVN1, TAF1, TAF1A, TARS3,
TASOR2, TBATA, TBC1D23, TBL2, TDRD5, TFF1, TFIP11, THOC1, TIRAP, TM7SF2, TM9SF2, TMEM106A, TMEM167A, TMEM216, TMEM263, TMEM39A, TMEM50B, TMF1, TNFAIP8L2-SCNM1, TOGARAM1, TOMM6, TP53BP1, TRIM38, TRIM4, TRIM66,
TRMT13, TRMT2A, TSC1, TSTD2, TTC14, TTLL11, TUBE1, TUG1, TXNDC11, U2AF1L4, UAP1, UAP1L1, UBA5, UBE4A, UBFD1, UBR1, UBR2, UFM1, ULBP1, UMODL1, UNC13A, USP36, UST, UTP6, VAPB,
VCPIP1, VIRMA, VPS39, VPS53, VSIG2, WARS1, WDR19, WDR36, WDR5B, WIPI1, WRN, XIAP, XPNPEP3, XPOT, YIF1A, YIPF2, YIPF5, YJEFN3, YKT6, ZBTB11, ZBTB25, ZBTB38, ZFAND1, ZFAND2A, ZFC3H1,
ZFP28, ZMYM5, ZMYM6, ZNF10, ZNF12, ZNF141, ZNF181, ZNF226, ZNF268, ZNF302, ZNF322, ZNF331, ZNF33B, ZNF417, ZNF44, ZNF471, ZNF527, ZNF528, ZNF529, ZNF550, ZNF568, ZNF577, ZNF587, ZNF621, ZNF664,
ZNF674, ZNF70, ZNF75D, ZNF785, ZNF791, ZNF793, ZNF841, ZNF844, ZSCAN30, ZSWIM8

Down-regulated or lower (1055):
A2M, ABCA1, ACKR2, ACOX2, ACP2, ACSL5, ACTG1, ACTN1, ACTR1A, ADAM15, ADAMTS7, ADCY8, ADGRE2, ADGRE5, ADGRF4, ADGRG6, ADM, ADORA1, ADORA2A, ADRB2, AFAP1, AFAP1L1, AGR2, AK4, AKR1B10,
AKR1B15, AKT1, AKT3, ALDH1A1, ALDH1A3, ALDH7A1, AMFR, AMOTL1, AMOTL2, ANAPC7, ANKRD44, ANLN, ANXA1, ANXA11, ANXA2, AP1M2, AP1S1, APCDD1, APEH, APEX2, APLP1, APLP2, APOBEC3B, APOL1, APOO,
APP, AQP2, ARAP3, ARHGAP19, ARHGAP23, ARHGAP28, ARHGAP29, ARHGDIA, ARHGDIB, ARHGEF26, ARID3A, ARID5A, ARL4C, ARRB1, ARSD, ASB2, ASF1B, ASPH, ASPM, ASRGL1, ATAD2, ATAD5, ATP1A4, ATP2B4, ATP6V0A4,
ATP6V1C2, ATRAID, AUNIP, AURKB, AXIN2, B3GNT3, B3GNT7, B4GALT2, B4GALT5, BACE2, BARX2, BBOX1, BCAP31, BCKDK, BCL2L1, BEND3, BIRC5, BLM, BLMH, BLVRA, BNIP3, BOK, BPGM, BPHL, BRCA1,
BSG, BST2, BTBD3, BTG2, BUB1, BUB1B, C11orf98, C1QL1, C1QTNF1, C2CD2, C3, C9orf40, CA2, CA9, CACNB3, CADM4, CALB2, CAMK1D, CAMK2N1, CAPN1, CAPN2, CAPZB, CARHSP1, CASP14, CBFB,
CBR3, CBX2, CCDC160, CCDC71L, CCDC85B, CCDC86, CCHCR1, CCN2, CCNB2, CCND1, CCNE1, CCNE2, CCNF, CCT2, CCT4, CCT5, CCT7, CD24, CD63, CD82, CDC25A, CDC25B, CDC42EP4, CDC42SE1, CDC45,
CDC6, CDCA2, CDCA3, CDCA7, CDH15, CDK1, CDK14, CDK2, CDR2L, CEACAM6, CEMIP2, CENPA, CENPF, CEP78, CERS2, CERS6, CES1, CFB, CGN, CHAF1A, CHEK2, CHMP4B, CHST11, CHST14, CHST3,
CHST9, CHSY1, CIART, CITED4, CKAP5, CKB, CLCA2, CLDN23, CLDN8, CLEC7A, CLIC1, CLSPN, CMPK2, CMTM7, CMYA5, CNDP2, CNIH2, CNN2, CNN3, CNOT8, COL4A1, COPG2, CORO1A, CORO1C, COTL1,
CP, CPT1C, CRABP2, CRIM1, CRISPLD2, CRY1, CRYBG1, CRYBG2, CSF3R, CSTB, CTNNB1, CTPS1, CTPS2, CTSB, CTSC, CTSV, CUEDC2, CX3CL1, CX3CR1, CXCL16, CXCL17, CYFIP1, CYP26B1, CYP27A1, CYP4Z1,
DAAM2, DAPK1, DBNDD2, DCAF12, DDAH2, DDR1, DENND5A, DEPP1, DGAT2, DGLUCY, DHDDS, DHTKD1, DHX15, DHX9, DIAPH1, DIPK1A, DIRAS3, DKC1, DMBX1, DNA2, DNAH11, DNAJA1, DNAJB1, DNAJC17, DOK4,
DSCC1, DTL, DTX3L, DTX4, DUSP4, DUSP5, DUSP6, DYRK2, E2F1, E2F2, E2F7, EBF4, ECE1, ECT2, EDAR, EDN2, EFNA5, EFNB2, EFTUD2, EGLN3, EIF3I, EIF4A1, ELAVL1, ELOVL1, ELOVL2,
EMP1, EMP2, ENC1, ENG, ENO1, EPHB2, EPN2, EPOP, ERCC6L, ERMP1, ERP27, ERRFI1, ESCO2, ETNK2, ETV4, ETV5, ETV7, EVA1A, EXO1, EXOC6B, EXTL3, EZH2, EZR, F2RL1, F3,
FAAP24, FAM111B, FAM171A2, FANCD2, FANCE, FANCI, FBL, FBLN1, FEN1, FGA, FGD3, FGG, FHL2, FIBP, FJX1, FKBP4, FMO4, FOSL1, FOXC1, FOXD1, FOXD2, FOXI1, FOXQ1, FOXRED2, FRMD6,
FUOM, FUT2, FZD5, FZD7, GALNT14, GAPDH, GAS7, GBE1, GBP1, GCHFR, GDF11, GFOD1, GGH, GGT5, GGT6, GINS1, GINS2, GINS4, GIPC1, GJA5, GJB3, GKN1, GLB1L2, GLIPR2, GM2A,
GMNN, GMPS, GNAS, GNB1, GNPDA1, GPC4, GPR12, GPR146, GPR153, GPRIN1, GRAMD2A, GRHL1, GRHL3, GRK5, GRK6, GRTP1, GSDMC, GSN, GSTA4, GTF3A, GTSE1, GUSB, GYG1, GYG2, H1-2,
H2AJ, HACD3, HADH, HASPIN, HAUS8, HCAR1, HDAC1, HELLS, HERC3, HEXB, HFE, HIP1, HJURP, HLA-A, HLA-B, HLA-C, HLA-E, HLA-F, HMCES, HNRNPA1, HNRNPAB, HNRNPL, HNRNPM, HOMER3, HOOK2,
HOXC11, HOXC13, HPSE, HRCT1, HRNR, HS6ST2, HSD17B4, HSP90AA1, HSP90AB1, HSPA2, HSPB1, HUNK, HYAL2, ICAM1, ICMT, ID3, IDH2, IER3, IER5, IFFO2, IFIT1, IFIT3, IFITM1, IFITM3, IFNGR1,
IFNGR2, IGFBP2, IGFBP3, IGFBP5, IGFBPL1, IL17RD, IL1RAP, IL22RA2, IL27RA, ILF3, INAVA, INCENP, INPP5B, INSR, IP6K2, IPO9, IRF1, IRF2BPL, IRF5, IRS1, IRX6, ITGA3, ITGA9, ITGAL, ITGAV,
ITGB5, ITM2C, IVL, IVNS1ABP, JADE1, JADE2, JAG1, JPH2, JPT1, KBTBD2, KCNK5, KCNS1, KDM1A, KDM2B, KIAA0040, KIAA1191, KIAA1549L, KIF14, KIF15, KIF18B, KIF20A, KIF22, KIF23, KIF2C, KIF4A,
KIF5C, KIFC1, KIRREL1, KITLG, KLK10, KLK6, KLK8, KLK9, KNL1, KNSTRN, KPNA2, KRT18, KRT19, KRT23, KRT4, KRT5, KRT6A, KRT6B, KRT6C, KRT8, KYNU, L3MBTL3, LAMA4, LAMB1, LAMC1,
LAPTM4B, LCN2, LDAF1, LDAH, LDHA, LEMD1, LGALS3, LGALS3BP, LGALS9, LIMA1, LIMD2, LMNA, LMNB1, LMNB2, LOC112694756, LPCAT2, LPCAT4, LRG1, LRIG1, LRIG3, LRRC1, LRRC20, LRRC55, LRRC8C, LRRC8E,
LSM2, LSM4, LSR, LTBP3, LURAP1L, LUZP1, LY6D, LY6E, LY6L, LYPD6, LYPD6B, MACC1, MACROD1, MACROH2A1, MAD2L1, MAGEB4, MAGI3, MALL, MAN1A1, MAP3K5, MAPK10, MAPK9, MAPKAPK3, MARCKS, MARCKSL1,
MBOAT1, MCL1, MCM10, MCM3, MCM4, MCM5, MCM6, MCM7, MDK, MELK, METAP1, MEX3A, MFGE8, MGAT4A, MGAT5, MGP, MICAL2, MIEN1, MIF4GD, MMP15, MMP25, MOB3A, MPP2, MRAP2, MRPS6,
MRPS7, MSH6, MSMB, MT1X, MT2A, MTHFD1, MVP, MX1, MXRA7, MYBL2, MYCBP2, MYCN, MYD88, MYEOV, MYL6, MYL6B, MYLIP, MYO18A, MYO1B, MYO1E, MYOF, MYORG, NAB2, NACC1, NAGS,
NANOS1, NAP1L4, NAXE, NCAPD2, NCAPD3, NCAPG, NCAPH, NCS1, NDC1, NDC80, NDRG1, NDRG2, NDUFA2, NECTIN1, NEDD9, NELFCD, NEMP1, NETO2, NFE2L3, NFKBIZ, NIPSNAP1, NKX1-2, NME1, NOMO1, NPEPPS,
NPPC, NR6A1, NRARP, NRGN, NRP1, NSD2, NT5C, NTN4, NUAK1, NUDT1, NUP153, NUP188, NUP205, NUP62, OAS1, OAS2, OAS3, OAZ2, OLFM2, OPN3, ORAI1, OSBP2, OSMR, P4HA1, PADI2,
PADI3, PALD1, PALM3, PAQR4, PAQR5, PAQR7, PARD6G, PCDHGB5, PCED1B, PCNA, PCOLCE, PCSK6, PDAP1, PDE12, PDGFB, PDGFC, PDIA4, PDLIM1, PDLIM5, PDPK1, PDXP, PDZK1IP1, PER2, PER3, PFKFB3,
PFKP, PGAP6, PGBD5, PGK1, PHB1, PHC2, PHEX, PHLDA1, PHLDA2, PI3, PIK3R3, PITPNM3, PKM, PKP2, PLA2G2A, PLAAT2, PLAAT3, PLAAT4, PLCH1, PLEK2, PLEKHA2, PLEKHA4, PLEKHG2, PLEKHO1, PLEKHS1,
PLIN3, PLK2, PLK3, PLPP2, PLPP3, PLSCR1, PLXNA2, PMEPA1, POLA1, POLK, POLR1A, POLR1E, POLR2I, POMGNT1, POTEF, POU2AF1, POU2AF2, PPIF, PPM1J, PPME1, PPP1CA, PPP1R1B, PPP1R3B, PPP2R5D, PPP5C,
PPY, PRC1, PRDM1, PRDX2, PRG2, PRICKLE1, PRKAR2B, PRKCD, PRMT1, PRNP, PROM1, PRR7, PRRX2, PRXL2B, PSMC3IP, PSMD1, PSMD11, PSME1, PSME2, PTBP1, PTDSS1, PTGER2, PTGES3, PTGFRN, PTGIS,
PTK7, PTPN3, PUS7, PYCARD, RAB11FIP1, RAB20, RAB33B, RACGAP1, RACK1, RAD51, RAD54L, RALB, RAN, RAP2B, RAPGEF4, RAPGEF5, RASGEF1B, RASGRP2, RASL11A, RBBP7, RBMS2, RBMX, RCC1, RCC2, RCOR2,
RDM1, RFC3, RFC5, RFWD3, RHBDL2, RHOC, RHOG, RHPN2, RIPK4, RNASEH2A, RNF130, RNF8, RORC, RPL7A, RPN1, RPN2, RPS6KA1, RPS6KA5, RRM1, RRM2, RRP1B, RTKN2, RTN4, RUVBL1, S100A11,
S100A7, S100A7A, S100A9, S1PR2, S1PR3, SAA2, SACK1D, SAE1, SAMHD1, SCD5, SCN1B, SCPEP1, SDC1, SEC14L3, SEMA3C, SEMA3F, SEMA4B, SEMA4C, SEMA5B, SEMA6B, SENP3, SEPHS1, SEPTIN8, SERPINA3, SERPINB2,
SESTD1, SF3B3, SH3BP1, SH3TC2, SHANK3, SHC3, SIDT1, SIGMAR1, SIM2, SLC12A2, SLC1A3, SLC1A6, SLC25A15, SLC28A3, SLC29A1, SLC29A4, SLC2A1, SLC2A14, SLC35F2, SLC36A1, SLC37A1, SLC39A1, SLC39A10, SLC39A4, SLC41A1,
SLC43A2, SLC43A3, SLC44A2, SLC45A3, SLC48A1, SLC52A3, SLC5A1, SLC5A6, SLC6A14, SLC6A2, SLC71A2, SLC7A8, SLC9A8, SLCO2A1, SLCO3A1, SLPI, SLTM, SMAD3, SMARCD2, SMIM29, SMURF1, SNN, SNRPA1, SOCS3, SORBS1,
SORT1, SOWAHA, SOX4, SP6, SPAG5, SPC24, SPINDOC, SPNS2, SPRED1, SPRR2A, SPRY1, SPRY2, SPRY4, SPTSSB, SQOR, SRC, SRCIN1, SRD5A3, SRPK1, SRSF7, ST14, ST6GALNAC5, ST6GALNAC6, ST8SIA6, STAP2,
STARD8, STAT1, STAT3, STC1, STING1, STIP1, STMN1, STOM, STS, STT3B, STX6, SULT1A2, SULT2B1, SUMF2, SUSD3, SUV39H1, SYDE1, SYNGR1, SYNJ2, SZRD1, TACSTD2, TAGLN2, TALDO1, TBC1D1, TBC1D2,
TCF19, TCF20, TCOF1, TEAD4, TECR, TEF, TENT4A, TERT, TESMIN, TGFB2, TGFBR2, TGIF2, THSD4, THSD7A, THTPA, TIAM1, TICRR, TIMELESS, TIMP1, TINAGL1, TIPE1, TLE1, TLE5, TLNRD1, TM4SF1,
TMBIM1, TMCC1, TMCC2, TMCO4, TMEM102, TMEM106C, TMEM107, TMEM109, TMEM164, TMEM205, TMEM245, TMEM38A, TMEM51, TMEM54, TMEM64, TMOD1, TMPRSS2, TMPRSS4, TMTC4, TNFAIP8, TNFRSF11A, TNFSF13, TNNC1, TNS3, TOMM34,
TOP2A, TOP6BL, TPI1, TPM1, TPST2, TRAFD1, TRIB2, TRIM14, TRIP10, TSPAN14, TSPAN15, TSPAN3, TSPAN9, TTC9, TTI1, TTLL12, TTLL4, TUBB, TUBB4B, TUBB6, TUBGCP4, TUSC3, TYMS, TYRO3, UBAC2,
UBASH3B, UBE2C, UBE2N, UBR7, UCP2, UHRF1, ULBP2, UNG, UPK2, UQCRFS1, UXT, VANGL1, VASP, VCL, VDAC1, VDR, VGLL1, VKORC1, VPS26B, VPS37B, VPS72, VRK1, VTCN1, VWA1, WDR1,
WEE1, WLS, WNT10B, WNT3, WNT3A, WNT4, WRAP53, WT1, WTIP, WWC3, XRCC5, XXYLT1, YBX3, YWHAH, ZBED4, ZBTB42, ZDHHC13, ZFAND5, ZG16B, ZMYND8, ZNF143, ZNF32, ZNF395, ZNF486, ZNF648,
ZNF704, ZNF850, ZNRF1, ZSWIM4, ZWINT

Study: GSE135514
